# BRD-K68174511_-666_HEPG2_6.0_h_10.0_um

Organism: Homo sapiens
Source: Harmonizome dataset LINCS L1000 CMAP Signatures of Differentially Expressed Genes for Small Molecules
Set type: small molecule perturbation
Association: gene-small molecule associations by differential expression of gene following small molecule perturbation
Measurement: gene expression by L1000 assay

Increased expression (87):
CAPN3, DUSP1, KDM3A, ATF4, CRISP3, SAT1, DHRS2, CCNL1, HMGCS1, TAF1D, ALG13, GOLGA8B, NPC1, MAFF, RSRP1, PKD1P1, SERPINA5, HNRNPDL, SRSF7, SLC7A1, CLK4, MXI1, IRS2, AFF1, MALT1,
IFRD1, DENND5A, COQ8A, ASXL1, IL6ST, FNBP4, SCML1, TCIM, NEDD4L, MAP1LC3B, SNHG32, LDLR, NIBAN1, PRAF2, BICC1, 1060P11.3, TKTL1, RNMT, KDM5B, TARBP1, PILRB, DMTF1, RBM5, N4BP2L2, HSPA2,
UBAP2, MED1, TCERG1, PDLIM5, ACSL3, WAC, RBM39, WSB1, ASAP1, AZGP1, MTA1, HAL, ADM, DDX42, DDX21, DDIT3, KIF20A, NDRG1, SFRP4, CCNG2, GOLGA8A, RSRC2, HNRNPD, RASSF1, CROCCP2,
LOC399491, LOX, ANKRD10, SLC43A1, NOTCH2NLA, PLEKHB1, PPP1R15A, GADD45B, SYNJ2, MTCL1, LYST, UBR2

Decreased expression (88):
- NDUFA13 (NADH:ubiquinone oxidoreductase subunit A13)
- PTN (pleiotrophin)
- ADIRF (adipogenesis regulatory factor)
- IGKC (immunoglobulin kappa constant)
- CKB (creatine kinase B)
- RGCC (regulator of cell cycle)
- LAPTM5 (lysosomal protein transmembrane 5)
- GRB2 (growth factor receptor bound protein 2)
- TPSB2 (tryptase beta 2)
- MRPS7 (mitochondrial ribosomal protein S7)
- PXMP2 (peroxisomal membrane protein 2)
- GSTA1 (glutathione S-transferase alpha 1)
- C1QB (complement C1q B chain)
- TPSAB1 (tryptase alpha/beta 1)
- POLR2L (RNA polymerase II, I and III subunit L)
- MYL9 (myosin light chain 9)
- OLFM4 (olfactomedin 4)
- FXYD6 (FXYD domain containing ion transport regulator 6)
- B3GNT1
- PSMB9 (proteasome 20S subunit beta 9)
- TRIM2 (tripartite motif containing 2)
- EMP2 (epithelial membrane protein 2)
- SPON1 (spondin 1)
- REG3A (regenerating family member 3 alpha)
- S100A8 (S100 calcium binding protein A8)
- TK1 (thymidine kinase 1)
- MMP10 (matrix metallopeptidase 10)
- ID1 (inhibitor of DNA binding 1)
- TUSC3 (tumor suppressor candidate 3)
- DEFA5 (defensin alpha 5)
- CLEC3B (C-type lectin domain family 3 member B)
- MRPL12 (mitochondrial ribosomal protein L12)
- IGHD (immunoglobulin heavy constant delta)
- MID1 (midline 1)
- GJA1 (gap junction protein alpha 1)
- POU2AF1 (POU class 2 homeobox associating factor 1)
- TAX1BP3 (Tax1 binding protein 3)
- MAOA (monoamine oxidase A)
- MRPL11 (mitochondrial ribosomal protein L11)
- NELL2 (neural EGFL like 2)
- IGHM (immunoglobulin heavy constant mu)
- REG1A (regenerating family member 1 alpha)
- SDF2L1 (stromal cell derived factor 2 like 1)
- SKP2 (S-phase kinase associated protein 2)
- H3-3B (H3.3 histone B)
- ISOC1 (isochorismatase domain containing 1)
- COL6A2 (collagen type VI alpha 2 chain)
- CYP4B1 (cytochrome P450 family 4 subfamily B member 1)
- CCND3 (cyclin D3)
- DUSP22 (dual specificity phosphatase 22)
- APP (amyloid beta precursor protein)
- AUTS2 (activator of transcription and developmental regulator AUTS2)
- IGL (immunoglobulin lambda locus)
- TMEM158 (transmembrane protein 158)
- SDC2 (syndecan 2)
- CDC25A (cell division cycle 25A)
- TMEM50B (transmembrane protein 50B)
- SEPTIN9 (septin 9)
- SDC4 (syndecan 4)
- IGKV1-5 (immunoglobulin kappa variable 1-5)
- JPT1 (Jupiter microtubule associated homolog 1)
- TMSB15B (thymosin beta 15B)
- AP2B1 (adaptor related protein complex 2 subunit beta 1)
- MXRA7 (matrix remodeling associated 7)
- RNASE1 (ribonuclease A family member 1, pancreatic)
- ASPN (asporin)
- PAPSS2 (3'-phosphoadenosine 5'-phosphosulfate synthase 2)
- KRT19 (keratin 19)
- PCP4 (Purkinje cell protein 4)
- CADM1 (cell adhesion molecule 1)
- IGLL3P (immunoglobulin lambda like polypeptide 3, pseudogene)
- IGFBP2 (insulin like growth factor binding protein 2)
- PEG3 (paternally expressed 3)
- ACKR3 (atypical chemokine receptor 3)
- MEIS2 (Meis homeobox 2)
- JCHAIN (joining chain of multimeric IgA and IgM)
- ASS1 (argininosuccinate synthase 1)
- SUMO2 (small ubiquitin like modifier 2)
- MRPL58 (mitochondrial ribosomal protein L58)
- ARHGDIB (Rho GDP dissociation inhibitor beta)
- SST (somatostatin)
- MGP (matrix Gla protein)
- STS (steroid sulfatase)
- LRRC17 (leucine rich repeat containing 17)
- ATP5PD (ATP synthase peripheral stalk subunit d)
- HBB (hemoglobin subunit beta)
- CFD (complement factor D)
- PID1 (phosphotyrosine interaction domain containing 1)
